Set: BRD-K45205755_-666_VCAP_24.0_h_10.0_um
Species: Homo sapiens
Database: Harmonizome dataset LINCS L1000 CMAP Signatures of Differentially Expressed Genes for Small Molecules
Set type: small molecule perturbation
Association: gene-small molecule associations by differential expression of gene following small molecule perturbation
Measurement: gene expression by L1000 assay

Increased expression (36):
- AKR1C3 (aldo-keto reductase family 1 member C3)
- C1S (complement C1s)
- AKR1C2 (aldo-keto reductase family 1 member C2)
- 1060P11.3
- SLC75A1 (solute carrier family 75 member 1)
- GPX2 (glutathione peroxidase 2)
- ABCB6 (ATP binding cassette subfamily B member 6 (LAN blood group))
- TXNRD1 (thioredoxin reductase 1)
- ABCA8 (ATP binding cassette subfamily A member 8)
- NQO1 (NAD(P)H quinone dehydrogenase 1)
- TMEM14A (transmembrane protein 14A)
- UGDH (UDP-glucose 6-dehydrogenase)
- IGKV1-5 (immunoglobulin kappa variable 1-5)
- ABCC5 (ATP binding cassette subfamily C member 5)
- AKR1C1 (aldo-keto reductase family 1 member C1)
- IGLJ3 (immunoglobulin lambda joining 3)
- PDLIM5 (PDZ and LIM domain 5)
- FXYD3 (FXYD domain containing ion transport regulator 3)
- SLC7A11 (solute carrier family 7 member 11)
- TALDO1 (transaldolase 1)
- IGFBP3 (insulin like growth factor binding protein 3)
- BTN3A2 (butyrophilin subfamily 3 member A2)
- AKR1B10 (aldo-keto reductase family 1 member B10)
- SLC39A6 (solute carrier family 39 member 6)
- GCLC (glutamate-cysteine ligase catalytic subunit)
- ATP6V1D (ATPase H+ transporting V1 subunit D)
- CBR1 (carbonyl reductase 1)
- CD36 (CD36 molecule (CD36 blood group))
- ME1 (malic enzyme 1)
- IGHM (immunoglobulin heavy constant mu)
- TMEM47 (transmembrane protein 47)
- CXCL13 (C-X-C motif chemokine ligand 13)
- ALDH3A1 (aldehyde dehydrogenase 3 family member A1)
- IGHD (immunoglobulin heavy constant delta)
- SEL1L3 (SEL1L family member 3)
- GLI2 (GLI family zinc finger 2)

Decreased expression (19):
- DKK3 (dickkopf Wnt signaling pathway inhibitor 3)
- AHCY (adenosylhomocysteinase)
- MT1G (metallothionein 1G)
- NT5E (5'-nucleotidase ecto)
- ZBTB18 (zinc finger and BTB domain containing 18)
- MPC1 (mitochondrial pyruvate carrier 1)
- S100A8 (S100 calcium binding protein A8)
- TNC (tenascin C)
- CHEK1 (checkpoint kinase 1)
- MYBPC1 (myosin binding protein C1)
- TFAP2B (transcription factor AP-2 beta)
- KRT5 (keratin 5)
- MT1X (metallothionein 1X)
- AREG (amphiregulin)
- ACAT2 (acetyl-CoA acetyltransferase 2)
- RAI14 (retinoic acid induced 14)
- TFRC (transferrin receptor)
- IGFBP2 (insulin like growth factor binding protein 2)
- S100A9 (S100 calcium binding protein A9)
